# Tdp43 Srsf3 Downstream Mda-Mb231 GSE98016 1

Organism: Homo sapiens
Source: Enrichr library RNAseq Automatic GEO Signatures Human
Set type: genes differentially expressed between conditions of a GEO RNA-seq study

Up-regulated or higher (250):
LHX4, TUFT1, LYST, PMM2, CYTH3, RAPGEF2, TRIM37, RBAK, CD1D, MAP3K9, GNB1L, GTF2H1, CREBL2, TMEM208, AP5Z1, SLC7A11, RPS6KB1, RCHY1, HPS5, INPP4B, RLF, CIAPIN1, TENT2, XRCC4, PCGF2,
CAV2, ATAD2, TAB3, PUDP, ANKRD13C, RBM25, EXOC5, WIPF2, AP1M2, FAT3, BLOC1S6, C2CD3, TIAM1, DDX39A, TRAF4, USP49, SLC3A2, ARL5B, POM121, CENATAC, ATP8B1, PAXBP1, ZNF804A, ADAMTS6, ZNF473,
LMBRD1, MIEN1, ATP6V0A1, NSUN6, PDGFC, FAM222B, PPP1R15A, MAMDC2, STXBP6, TBK1, TOX4, TET3, EPC2, ZCCHC3, NFKBIB, TTBK2, RSF1, RBM27, ARHGEF7, ZNF226, ATP13A3, PANK3, TEAD3, TXNRD1, NFYA,
DDIT3, NELFA, VSIR, SIRT7, STAG2, KLF5, ARRDC3, SPTAN1, RRAGC, AC093616.4, GOLGA4, TAF9, ZNF106, WBP11, CDC73, PRPF39, EXPH5, LRIF1, TERF2IP, CNNM2, PKP2, UFM1, MTUS1, JMJD6, ASXL1,
VGLL3, SLC2A3, MBNL2, RBSN, HELZ, RYBP, PRR14L, GSK3B, SCG2, YOD1, VRK1, PRKRIP1, RBM15, TIGD7, CDKN1B, ZNF608, FOXRED1, SBDSP1, DIS3, NCKAP5L, DNAJB6, ASXL2, FLG, PPME1, RGS7,
EZR, ANKRD12, ROCK1, SNAPC1, SETD7, ABTB2, RASAL2, ANKHD1, CHD3, GOLGA2, WDR17, FNIP1, ANKRD33B, CBLB, SLC37A3, YTHDC1, GPCPD1, AVPI1, DAGLB, AARS1, ATG12, GOLIM4, STK40, ABL2, TES,
UGCG, SPEN, ZNF317, SAV1, SHOC1, RNF44, SYDE2, TRMT6, OARD1, LSM14A, UCP3, RASSF7, APC, MAFK, AMMECR1, OGA, CHM, UPP1, ARL8B, HSPA4L, UAP1L1, TOLLIP, NABP1, MYSM1, CHORDC1,
USP43, ZBTB43, NAT9, ITSN1, NEDD4, ATAD3B, PPARA, SAT2, MRRF, PIP4P1, IREB2, TRIP11, SLBP, ZNF43, PTBP2, AZIN1, SLMAP, CDC25A, MTFR2, GET4, TMEM236, CGN, RRAGD, SNRNP48, AVL9,
PCSK5, AC069542.1, CNKSR3, MYNN, KMT2E, FAT4, ZFAND3, DNAJC8, REV3L, IGF2BP3, WWP2, ZNF292, PCID2, NAPA, ALAS1, MON1B, OTUD3, SWAP70, FST, ADCY10P1, NT5C2, ZNF76, RIMS2, CHIC2, CAMSAP2,
WBP2, ACTR3B, NOCT, BTAF1, GFPT1, E2F6, CTIF, CRY1, METTL16, PHTF2, THRB, OTUD7B, RNF6, SPRYD3, ARHGEF18, FAF2, CDC7, CREBBP, FERMT2, SYNJ1, KAT6A, EP300, HINFP, PIP5K1A, RAB30

Down-regulated or lower (250):
ABCD1, ABHD14B, ABR, ADAM15, ADAM19, ADAM8, ADCY6, ADGRE5, ADGRF5, ADGRG1, AFAP1, AMFR, AMOTL1, APLP2, ARL4C, ARPIN, ARPP19, ASPH, ATF5, ATG16L2, ATP1B1, ATP2B4, BAG2, BAHCC1, BEND7,
C5orf24, C6orf89, CALM1, CASC3, CCDC9B, CCNA2, CCND1, CD82, CDON, CERCAM, CLDN4, COL13A1, COL18A1, COL5A1, CPSF2, CRAT, CSF1, CSRP1, DBN1, DCBLD2, DDIT4, DNAJC9, DNMBP, DPYD, DUSP4,
DUSP6, DUSP7, EHBP1L1, ENDOD1, ENO2, ENPP1, EPB41L4B, EPHB2, ETV1, ETV4, F2RL1, F8A1, FAAP100, FADS1, FADS2, FAM120A, FAM131A, FAM20C, FBXW4, FGFR1, FGFRL1, FMNL1, FOSL2, G0S2, G6PC3,
GALNT10, GALNT3, GALNT6, GAMT, GAS2L1, GGT5, GLUL, GNA15, GUSB, H1-0, H1-10, HBEGF, HES1, HK2, HMGA1, HSPG2, IER3, IGFBP1, IGFBP4, IL11, IL17RD, IRF1, IRF2BPL, ITGB4, ITPR3,
ITPRIP, JAG1, KCTD12, KLF6, KRT81, LAMA5, LAMB1, LAPTM5, LGR4, LIF, LIMD1, LLGL1, LMNB1, LMO4, LOXL4, LPCAT4, LTBP4, MAMLD1, MAN2A1, MAPK13, MARCKSL1, MARVELD1, MAVS, MBOAT7, MCAM,
MED14, MLPH, MMP14, MOB3A, MRC2, MTSS2, MVP, NBEAL2, NCOR2, NCSTN, NDFIP1, NECTIN1, NES, NPAS2, NRP1, NT5E, NUCKS1, OBSL1, OGFR, ORAI1, PARP10, PATZ1, PC, PDE4A, PDLIM4,
PDLIM7, PKD1, PLAU, PLXNA2, PLXND1, PM20D2, PNMA8A, PODXL, PPP1R13L, PRDM8, PRELID3B, PRSS23, PRXL2B, PTBP1, PTPRJ, PTPRS, PYCR2, PYGB, RAC2, RANBP2, RASSF3, RCOR1, RETSAT, RGMB, RIN1,
RNF135, RNF149, RNPEP, RNPEPL1, RPH3AL, SCN5A, SCOC, SDC3, SEMA3A, SEPTIN8, SERINC2, SH2B3, SH3PXD2A, SIX1, SLC25A23, SLC30A1, SLC37A2, SLC43A3, SLC44A1, SLCO4A1, SLIT2, SOX9, SPATA20, SPRY1, SPRY4,
SRF, SRGN, SRSF3, ST6GALNAC6, STAMBPL1, STAT5B, STK17A, STMN3, STT3B, SUCLG2, SYNM, SYPL1, TAP2, TBC1D9B, TGFB1I1, TGM2, THBD, THEM6, THSD4, TIMP3, TLE3, TM9SF3, TMEM129, TMEM158, TMEM164,
TMEM245, TMEM250, TMEM63A, TNFRSF21, TNS1, TNS2, TNS4, TRIM25, TRIM65, TSPAN3, TTYH3, TWSG1, TYSND1, USP22, VANGL1, VCL, VPS36, WNT7B, WWC3, YWHAZ, ZBTB47, ZCCHC24, ZFYVE28, ZNF395, ZNF512B

Study: GSE98016
